Gene set: GAK
Species: Homo sapiens
Database: Harmonizome dataset LINCS L1000 CMAP CRISPR Knockout Consensus Signatures
Description: cyclin G associated kinase. In all eukaryotes, the cell cycle is governed by cyclin-dependent protein kinases (CDKs), whose activities are regulated by cyclins and CDK inhibitors in a diverse array of mechanisms that involve the control of phosphorylation and dephosphorylation of Ser, Thr or Tyr residues. Cyclins are molecules that possess a consensus domain called the 'cyclin box.' In mammalian cells, 9 cyclin species have been identified, and they are referred to as cyclins A through I. Cyclin G is a direct transcriptional target of the p53 tumor suppressor gene product and thus functions downstream of p53. GAK is an association partner of cyclin G and CDK5. Two transcript variants encoding different isoforms have been found for this gene. [provided by RefSeq, Nov 2013] (NCBI Entrez Gene Database, 2580)
Link: https://ncbi.nlm.nih.gov/gene/2580
Set type: gene perturbation
Association: gene-gene associations by differential expression of gene A following perturbation of gene B
Measurement: gene expression by L1000 assay

Increased expression (249):
MAP7, PERP, SCGB1D2, RND3, SCGB2A2, CHAC1, SLC38A1, KRT17, CXCL14, NNMT, CXCL8, WSB1, SCGB2A1, IFI27, SSBP2, PLAAT3, GADD45A, KLF6, HSPA1A, FST, NFATC3, SEL1L3, VNN1, TFRC, SGK1,
ATF3, HSPB8, ABLIM1, XIC, AMIGO2, ASS1, TPD52L1, IRF7, HOXC6, IER5, ADM, LRP2, TIMM22, TRIM29, CITED2, AK1, PTHLH, SPINK2, TUBA4A, SIK1, SERPINB5, RGCC, PAPSS2, IL32, LIMCH1,
DOCK9, MGLL, CYB5R2, CA2, KRT7, MCM2, COMP, CTBP2, MVP, ECM1, H2BC12, KRT23, TAP1, HMOX1, H2BC5, DNAJA3, PLK2, CRYAB, PLA2G4C, DDX21, PTK2B, GUSBP3, CAMP, CCN2, SRSF10,
KLF4, MYC, ARHGAP29, AZGP1, TUFT1, MX1, ASNS, ESRP1, MAP3K5, MCL1, TM4SF1, PXDC1, DKFZP586I1420, FTH1, TSC22D2, RFTN1, TTC39A, DUSP1, GAREM1, KLK10, CD55, DUSP5, ST6GALNAC5, BTF3P11, EZR,
SLC2A6, SFRP4, G0S2, PAWR, F2RL1, MBL2, SLC38A2, MTCL1, RRAGC, NEAT1, BTBD3, SLC20A1, ZNF160, PHACTR2, IL20RA, IGF2BP3, CDH11, HMGCS2, ANXA3, GPR37, STX3, S100A8, RTN2, FBN2, BIK,
CCND3, KRT16, PELI1, SLCO4A1, FNDC3B, HOPX, TFPI2, PHIP, MFAP2, CDKN1A, GALNT3, PRODH, HEBP2, TNFAIP6, CUX1, AUTS2, PPL, ALAS1, RAP1GAP2, PTGDS, CD22, LOXL1, HSPA5, ACKR3, AMDHD2,
TSPAN1, NOTCH2NLA, CRISP3, CTSD, TACSTD2, DYNLL1, PABPC4, CXCL10, RHOBTB3, EGR1, H2BC9, ELN, ZNF611, SLC31A2, ZBTB20, SLCO3A1, NPR3, MORC4, ARHGEF2, JUP, S100A9, DAB2, REXO2, PPP1R15A, ITPRID2,
FHL2, CBFA2T3, SMURF1, DSP, RUNX1, SWAP70, ETS2, RASGRP3, RAB32, DMTF1, GGT1, EEF1E1, CXCL5, COXFA4L2, CTNND1, FOSB, PHLDA2, AMOTL2, MAP7D1, JUNB, HOXC10, CCNG2, ARAP2, ASPA, MYH9,
CYB5R1, BIN1, ANGPT1, RPL10, THBS2, ABCG1, LPAR1, SKIC2, CTSA, FBXW12, FIS1, SOWAHC, MMP9, SOX9, CCNL2, AREG, CCDC86, GJA1, C1orf56, SEPTIN4, HBD, FLRT3, EPHB6, GOT1, OSBPL3,
PDCD6, RHOD, SNAI2, RHOF, L1CAM, IDO1, TP53BP2, OPHN1, VTCN1, CILP, BHLHE41, NXN, BYSL, PKP2, CADM1, ABCA2, TRIP6, RGS3, H1-2, BGN, TBCC, SLC12A2, STC2, PXDN

Decreased expression (249):
DPYD XPO7 USP7 BCHE GAPDH TCTA PRKCA SPARC BEX1 SORBS1 ENO2 RPS4Y1 LGALS13 MDFIC IGFBP5 CHRDL1 DCXR TMEM255A KRT15 FCGBP SERPINA3 RARRES1 ALDH1A2 CDH2 GPD1L
A2M PAK1 OLFM4 PLCB1 EFEMP1 HMMR PHLDA1 AKT3 TIMP3 NCAM1 CCL5 SYNM PCGF2 EIF1AY ARG2 ALDH9A1 DLGAP5 SFRP1 SCNN1A NUCKS1 PCP4 IQGAP2 PLAT FABP7 PTGER3
PLK1 DMXL1 CCNB2 TMX4 CCNA2 PSIP1 IMPDH2 PITPNC1 SRC LPAR6 MPP1 CYFIP1 TNS1 MAL MAGEA3 MMP16 DHTKD1 SLC19A2 REG3A JCHAIN ASH2L TSPAN7 CETN2 TFPI TCEAL2
RNF130 ARL3 GNE MGP DET1 VKORC1 ERLIN2 RDH11 DHRS2 PLPPR1 FECH ARHGAP6 CD302 HS2ST1 APPL1 SUCLG2 SPARCL1 ACP3 ZBED8 GSTA4 TMT1A ANXA6 STON1 SMS KIF20A
PTCH1 TMEM100 ANG CNN1 DIRAS3 STEAP1 CDH1 DEFA6 CCL4 SCN3A DMD LRP4 WFDC2 SCG5 NR1D2 ODAM NELL2 NR3C1 MXRA7 ROBO1 HSD17B4 ACOX2 CTSB TYRP1 TATDN2
EPAS1 FBXO11 MATN2 CASP10 SRPX UBL3 AQP9 ABCG2 HAS2 GLOD4 HADHA KDM5D NUDT4 SORD CYP1B1 GAS2 ID1 PLPBP KIF15 GIMAP4 ENTPD1 GANAB SPRED2 SYNGR3 KIF18A
PCOLCE2 TBCD NEK4 BCAT1 SLC16A5 CHST7 KRT13 RSBN1 CD93 AK4 C1QL1 POLE2 ELOVL6 CFI KCNMB1 THYN1 ID4 TLK1 ST6GAL1 CDC42EP4 TAF9B SQLE F8 NCAPD3 INSIG1
METRN DEFA5 DDHD2 NUSAP1 RHOT1 SLC16A1 PNMA8A TMEM38B PGAP1 RETREG3 C9orf40 NID1 KIF5C TOP2B KIFAP3 MYO5C KAT7 NDC80 SYT11 CES1 COQ2 IL27RA BMPR1A ALDOC PLN
DNTT RBPJ CSGALNACT1 TCF12 KIF18B SRGN RPS5 SF3B3 TPX2 SMAD6 PLP1 GLT8D1 CHP1 MSMB TBL1X ARL6IP1 NCAPH LEPR RPRD1A PRIM1 RNFT2 TRPC1 CPOX AMFR CPQ
RAB33A EMP2 ARRB2 ARHGAP15 DCK B3GNT1 UST MSMO1 SERPINF1 ZNF217 RPA3 SEPHS1 ACACA LSM2 GIMAP6 EPHB2 CDC14B FBXO5 PCTP CENPF LPXN HILPDA TMEM187 INTS8
